Organism: Rattus norvegicus
Source: Enrichr library TG GATES 2020
Set type: genes differentially expressed in rat or human cells and tissues after a compound
Resource: https://toxico.nibiohn.go.jp/english/

Genes (543):
Abca1, Abcg5, Abcg8, Acbd4, Aco2, Acot12, Actn1, Acy3, Adamts7, Adgre1, Adh4, Afg2a, Aif1, Aimp2, Akap8l, Alg2, Ammecr1l, Angpt2, Ankrd33b, Ankrd46, Anxa3, Dao, Ap1s2, Apbb1ip, Apobec1,
Apol7b-ps1, Aqp8, Arhgap26, Arhgap30, Arhgap4, Arhgap6, Arhgef26, Arrb2, Arrdc3, Aspg, Atad3a, Atg14, Atg4d, Atl2, Atosa, Atp1b1, Atrx, Atxn7l1, Aurkc, Avl9, Axin2, Axl, Bbs2, Bckdhb, Bcl2l11,
Bcl3, Bcl6b, Bdh1, Bmf, C13h1orf115, C1S1, C2cd2l, C2h1orf162, Ca3, Cacna1f, Cacna2d1, Capg, Carhsp1, Casp1, Cc2d2a, Ccar1, Ccdc125, Ccdc28a, Ccdc86, Ccl4, Ccl5, Ccl6, Ccng2, Ccnyl1, Cd300a,
Cd38, Cd53, Cd5l, Cd63, Cd74, Cdc42ep4, Cdh11, Cdh2, Cdk14, Cdkn1a, Cela1, Cfd, Chac2, Ciapin1, Cidea, Cldn3, Clec4a1, Clec4a2, Clec4a3, Cmpk2, Cnn3, Cnot6l, Cnpl, Coa7, Cobl,
Coq10b, Coro1a, Cotl1, Crebrf, Crip1, Cry1, Csgalnact1, Ctbp2, Ctdspl, Ctps1, Ctps2, Cttnbp2nl, Cxcl1, Cxcl10, Cxcl16, Cxcl9, Cxxc1, Cyb561a3, Cyp2j3, Cyp7a1, Cyp8b1, Dapk2, Dcun1d2, Ddx21, DENN2B,
Deptor, Dhx30, Dhx36, Dhx58, Dnaaf9, Dock10, Dph5, Dpysl2, Dstl1, Edc3, Eef1akmt2, Eef1e1, Efna1, Eif2b3, Eif4e3, Elovl6, Emc6, Emc9, Emcn, Enc1, Enpp2, Epb41l1, Epha4, Erap1, Erbb3,
Ets2, Evi2b, Fam110a, Fam117a, Fam89a, Fam98a, Fasn, Fcer1g, Fcgr1a, Fcgr3a, Fgl2, Fgr, Fmo2, Fn3k, Fnip2, Folr2, Foxa3, Foxo3, Fsaf1, Ftsj3, Fxyd2, Fyb1, G0s2, Galnt4, Gas5,
Gas6, Gask1b, Gata4, Gbp2, Gbp7, Gfra3, Gimap4, Gja4, Glipr1, Gmps, Gnl3, Golm1, Got1, Gpatch1, Gpm6a, Gprc5c, Grb7, Gsap, Gtpbp4, Gucd1, Gucy1b2, Gzma, H2AW, Hamp, Hck,
Hdac11, Heg1, Herpud1, Hhex, Hjv, Hopx, Hpgds, Hycc2, Hyls1, Id2, Id4, Ifi35, Ifi44, Ifi44l, Ifit3, Ifnar1, Ift122, Ift46, Igf2bp1, Igf2bp3, Igfbp1, Igsf6, Igtp, Il10rb, Il13ra2,
Il2rb, Il2rg, Il7, Il7r, Incenp, Inpp1, Insig2, Ip6k2, Irak1bp1, Irf2bp2, Irf2bpl, Irf6, Irf9, IRGM1, Irgq, Irs2, Islr, Itgal, Itgb2, Itpr1, Itprid2, Ivd, Ivns1abp, Jam3, Jchain,
Jmjd6, Kcnk5, Kctd6, Khdrbs3, Khnyn, Kif16b, Klf11, Klf6, Klhl24, Krt10, Krt79, Lcp1, Lcp2, Ldaf1, Lepr, Lhfpl2, Lilra5, Limk2, Lims2, LOC100366216, LOC100909928, LOC100910558, LOC100910973, LOC100911030, LOC100912602,
LOC102546432, LOC102546572, LOC102547700, LOC102550246, LOC102550824, LOC102554026, LOC500013, Lpin1, Lpin2, Lratd2, Lrrc8c, Lrrc8d, Lrrfip1, Lrrn4, Lurap1l, Ly86, Lyst, Mad2l1bp, Maf1, Mak16, Marcks, Mbnl2, Mcts2, Mdh1, Mest,
METTL7A1, Mfsd2a, Mgat2, Mid1ip1, Miga2, Mknk2, Mlc1, Mpeg1, Mpped1, Mrpl47, Mrpl49, Mrps2, Ms4a6a, Mtfp1, Mturn, Mx2, Myo18a, Myo1b, Naa16, Naa40, Nat8, Ncald, Ncdn, Ndufaf4, Nfe2l2,
Nfkbia, Nfkbiz, Nfrkb, Nifk, Nlrc5, Noct, Nolc1, Nop56, Nox4, Npl, Nr0b2, Nr3c1, Nt5e, Ntng1, Nxpe1, Osgin1, P2rx7, P2ry14, Pabpc1l2a, Pak1ip1, Paqr7, Pck1, Pcmtd2, Pcp4l1, Pdcd4,
Pde4b, Pdp2, Pfkfb3, Pgam5, Phlda2, Pinx1, Pip4k2a, Pira2, Pkdcc, Pklr, Pla2g15, Pla2g4a, Plau, Pld4, Plekhb1, Plin2, Plk2, Plpp3, Plscr1, Plxna4, Pmepa1, Pnrc1, Ppan, Ppat, Ppcs,
Ppfibp2, Ppp1r10, Ppp1r9b, Pprc1, Preb, Prelid3b, Prickle1, Prkcb, Prkra, Prlr, Prmt2ip, Proser2, Prss23, PRSS43, Prune2, Psd3, Pspc1, Psph, Ptdss2, Ptger3, Ptgs1, Ptpn18, Ptpn21, Ptprc, Ptrh2,
Pvr, Pxmp4, Pycard, Qsox2, Rab11fip4, Rac2, Rad23a, Ralgps2, Raph1, Rarres1, Rbms1, Rbms3, Reps2, Resf1, RGD1559600, Rgs10, Rhobtb1, Rnasel, Rnd3, Rnf141, Rnf144b, Rnf169, Rpp25, Rps6ka5, Rrp12,
Rsad2, RT1-Ba, RT1-CE5, RT1-Da, RT1-M3-1, RT1-N3, RT1-S3, Rtp4, Rwdd3, Rybp, S1pr3, Saxo6, Scd, Senp7, Sephs2, Serpina5, Serpina7, Serpinb9, Sgtb, Sh2d4a, Sh3bp5, Sh3rf1, Shank2, Shb, Simc1,
Skida1, Slc13a4, Slc19a2, Slc1a2, Slc22a8, Slc25a44, Slc29a1, Slc35d2, Slc44a4, Slc45a3, Slc46a3, Slc7a7, Slc8a1, Slco2a1, Slfn2, Slfn5, Smc2, Smg5, Smn1, Sorl1, Sos1, Spice1, Spon2, Spring1, Spsb4,
Srxn1, St3gal6, Stac3, Stradb, Sult2a2, Taf3, Tars3, Tbc1d10a, Tcea3, Tfpi, Tgfbr2, Thsd4, Timm17a, Timm8a1, Timm9, Tkfc, Tle1, Tmem140, Tmem150c, Tmem47, Tmem50b, Tnfaip1, Tnfsf12, Tob2, Tppp,
Trhde, Trib1, TRIM30E-PS1, TRIM34B, Trim5, Trmt61a, Trub1, Tsc22d3, Tsen2, Tsku, Tspo, Tspyl4, Ttc28, Ttpal, Tubb4b, Tut4, Tyw1, Ubac1, Ube2g2, Ube2h, Ugp2, Unc5cl, Unc93b1, Usp10, Uspl1,
Utp20, Vav1, Veph1, Vopp1, Wdr12, Wdr41, Wdr43, Wipf1, Wrn, Wsb1, Wwc3, Xpo4, Zdhhc23, Zfand2a, Zfp467, Zfp518b, Zfp598, Zfp688

Set: 6hr diazepam
